Set: 10 µM trichodermin GSE34165 mcf7:217
Species: Homo sapiens
Database: Enrichr library MCF7 Perturbations from GEO
Study: GSE34165
Set type: genes differentially expressed in MCF7 cells after a perturbation
Resource: http://www.ncbi.nlm.nih.gov/geo/

Up-regulated or higher (372):
AADAC, ABCB1, ABL2, ACVR1C, ADAMTS6, ADGRG1, ADM, ADRA2C, AEN, AFTPH, AGTPBP1, AHR, AKAP12, ALG13, ALOXE3, AMIGO2, AMOTL2, ANKEF1, ANKRD1, ANKRD28, ANKRD50, ARAP2, AREG, ARHGAP32, ARID5B,
ARL14, ARL5B, ARRDC2, ARRDC4, ASS1, ATAD1, ATF3, ATG101, ATOSA, ATP8B4, AVPI1, AXL, BABAM2-AS1, BAZ2B, BCL10, BDNF, BHLHE40, BLID, BMAL1, BMP5, BOD1L1, BRAF, BRD9, BTBD10, C2orf42,
C3orf49, C9orf72, CALB1, CALHM4, CARD16, CARD6, CASP9, CCL20, CCN1, CD163L1, CD274, CDKL5, CDKN2AIP, CEMIP, CEP72, CGA, CHD2, CHIC2, CHML, CLIP1, CLIP4, COL3A1, COMMD3, COQ10B, CPEB2,
CPS1-IT1, CREB5, CRLF2, CRY1, CSGALNACT1, CSRNP1, CTH, CTNNAL1, CXCL8, CYP1A1, DAB2, DAW1, DCLK1, DDIT3, DENND3, DHRS2, DKK1, DLG2, DNAJC12, DNAJC15, DOCK4, DRAP1, DUSP1, DUSP10, DUSP14,
DUSP16, DUSP5, DUSP8, DZIP3, EBF1, EGR1, EGR2, EGR3, EGR4, EHD1, ELF1, ELL, ENAM, EPC1, EPC2, EPSTI1, ERCC1, EREG, ERRFI1, ETS1, FAM53C, FBXO32, FJX1, FLJ00290, FLJ45248,
FLJ45950, FLRT3, FNDC3A, FOS, FOSB, FOSL1, FOSL2, FOXL1, FOXQ1, FST, FSTL3, FZD8, GABARAPL1, GDF15, GEM, GLP2R, GMEB2, GOSR1, GPR141, GPR22, GPR50, H1-0, H2AC7, H2BC14, H2BC26,
H2BC4, H3-5, H3C6, H4C2, H4C8, HAS2, HBEGF, HDAC5, HERC4, HES1, HIVEP2, HMGCS1, HOMER1, HRH1, HROB, IER2, IFT88, IGF2BP2, IGFN1, IL11, IL18, IL1R1, IL24, IL33R, IL7R,
INHBA, INSL4, INTS1, IP6K1, IRS1, ISG20, ITPRID2, JMJD1C, JOSD1, JUN, JUNB, JUND, KCTD20, KCTD5, KDM5B, KDM6A, KDM6B, KIF18A, KIF27, KLF10, KLF15, KLF4, KLF5, KLHL4, KLRC3,
KLRC4, KLRC4-KLRK1, KLRK1, KRT80, KRTAP4-12, KRTAP4-9, KYNU, LETM2, LIF, LINC00174, LINC00319, LINC02817, LINC02901, LMNTD1, LMO7, LOC100133299, LOC284581, LOC79160, LPAR6, LRIF1, MAFF, MAML2, MAML3, MAP1LC3B2, MAP2K3,
MB21D2, MCL1, MEF2D, MFSD12, MINDY3, MIR100, MIR153-1, MIR21, MIR221, MIR222, MIR29A, MIR31, MIRLET7A2, MISP, MITF, MN1, MOB4, MSANTD3, MTHFR, MYPN, NAB1, NAB2, NBEAL1, NEDD4, NEDD4L,
NFAT5, NFIL3, NFKB2, NFX1, NHS, NID1, NOCT, NPTX1, NR1D1, NR1D2, NR3C1, NR4A1, NR4A2, NR4A3, NRAP, NSUN6, NUAK2, OSER1, PABIR3, PBX2, PC, PCSK1, PDE1C, PDE3A, PDGFRB,
PDK4, PER1, PER2, PGM5P2, PIP5K1A, PLAGL1, PLCB4, PLEKHG2, PLK2, PLPP3, PNPLA8, PPEF1, PPP1R15A, PPP1R1C, PPP4R1L, PRDM1, PRDM8, PRECSIT, PRMT9, PTGER4, PTGS2, PTPRH, PTPRN, RAPGEF2, RAPGEF6,
RASAL2, REL, RHCG, RHOB, RIMS1, RNF19A, RPGR, RRP12, RSPRY1, RUNX1, RUSC2, S100A2, SACK1G, SAMD13, SDC4, SERPINB2, SERPINE1, SERTAD1, SGK1, SIK1, SIK3, SIRT1, SKIL, SLC25A25, SLC9A8,
SNAI2, SNAPC1, SOCS2, SOCS3, SOX9, SP2, SPRY2, SRGAP1, STARD13, STC1, STK11IP, SYNE1, TANC2, TES, TFE3, TIPARP, TMEM184A, TMEM88, TNFAIP3, TNFRSF11B, TNFRSF12A, TNFSF18, TRIB1, TRIML2, TRIP13,
TRPC4, TSC22D2, TTPAL, TUBA4A, TUFT1, TXNIP, UPP1, USH1C, USP36, USP53, VGF, VXN, WNT9A, ZBED8L, ZDHHC11, ZEB2, ZNF217, ZNF274, ZNF608, ZNF655, ZNF674, ZYX

Down-regulated or lower (228):
AADAT, ABCC4, ABCC5, ACSF2, ADGRA3, AGPAT5, ALCAM, AMER1, ANKRD36, ANKRD36B, AP1G2, AP3M2, APAF1, APLN, ARB2A, ARL6IP5, ARSK, BICD2, BNIP3L, C20orf96, C6orf136, CALU, CASTOR2, CCNE2, CD46,
CD47, CDC50A, CDCA7, CDON, CERK, CHRNA5, CHST10, CLDN12, CLN8, CNTN1, CROT, DERL1, DGKE, DHRS1, DUSP5P1, EDIL3, EEIG2, EFNA4, EIF2AK2, ELMOD2, ELOVL6, EME1, EMP2, ENDOD1, EOGT,
ERMP1, ERO1A, EXTL3, FAM111B, FAM114A1, FAM156B, FAM20C, FAM217B, FAM219B, FAM234B, FBXO16, FITM2, FLJ44715, FZD3, GALT, GET1, GOLIM4, GPAM, GPR63, GPX8, GREM2, HACE1, HDHD3, HILPDA, HLTF,
HOXA2, HOXA6, HOXA9, HOXB5, HOXB6, HSPA1A, HSPA1B, ID1, IFI44, INSIG2, INTS10, ITGA2, JMY, KIF3A, LDB1, LINC01106, LIPA, LOC100130713, LOC100131860, LOC100134868, LOC100287934, LOC100506127, LOC728323, LPCAT1, LRIG3,
LRRC74BNL, MACIR, MANEA, MAPKAPK5-AS1, MAT2A, MBOAT1, MEGF9, MINPP1, MIR19B1, MLKL, MRI1, MSH5, NAPEPLD, NECAB2, NFE2L3, NFIA, NIPSNAP3B, NMRAL2P, NOD1, NOP56, NREP, NUCB2, NXPE3, PANX1, PARP1,
PCYOX1, PCYOX1L, PDP2, PIGK, PLEKHA1, PMS2, POGLUT2, POLE2, PRAME, PRPSAP1, PTCH1, PTGR3, PTPN3, REEP5, SACS, SCAI, SEL1L, SFXN3, SFXN4, SH3BGRL, SKP2, SLC19A3, SLC1A3, SLC23A2, SLC25A40,
SLC26A2, SLC30A4, SLC33A1, SLC6A6, SLC9A2, SLC9A6, SLX1A, SMYD2, SNORA13, SNORA3B, SNORA44, SNORA56, SNORA61, SNORA65, SNORA74A, SNORD12C, SNORD14E, SNORD15A, SNORD22, SNORD25, SNORD26, SNORD27, SNORD28, SNORD30, SNORD36A,
SNORD49A, SNORD4B, SNORD50B, SNORD52, SNORD58A, SNORD59A, SNORD75, SNORD76, SNORD77, SNORD78, SOAT1, SOS1, SPC25, SPCS1, SPIN3, SQLE, SUOX, TARBP1, TGFBR3, TIMM21, TMEM107, TMEM117, TMEM33, TMEM50B, TMEM87B,
TMTC4, TOR1B, TRAF5, TRIM25, TTC13, UBE4B, UGGT2, ULBP3, USP31, UXS1, VAMP1, VANGL1, VLDLR, XYLB, ZBED8, ZBTB14, ZBTB25, ZC3HAV1, ZFP62, ZFP64, ZNF141, ZNF232, ZNF354A, ZNF354B, ZNF483,
ZNF589, ZNF767P, ZNF850
